NCAPH
Homo sapiens, Harmonizome dataset LINCS L1000 CMAP CRISPR Knockout Consensus Signatures

non-SMC condensin I complex, subunit H. This gene encodes a member of the barr gene family and a regulatory subunit of the condensin complex. This complex is required for the conversion of interphase chromatin into condensed chromosomes. The protein encoded by this gene is associated with mitotic chromosomes, except during the early phase of chromosome condensation. During interphase, the protein has a distinct punctate nucleolar localization. Alternatively spliced transcript variants encoding different proteins have been described. [provided by RefSeq, Jul 2013] (NCBI Entrez Gene Database, 23397)

Link: https://ncbi.nlm.nih.gov/gene/23397
Set type: gene perturbation
Association: gene-gene associations by differential expression of gene A following perturbation of gene B
Measurement: gene expression by L1000 assay

Increased expression (249):
MAP7 CST7 SLC16A1 TMEM14B RPS5 TMEM158 CXCL11 RPA3 IGFBP2 HPGD MXRA7 CCNB1IP1 GJA1 MAD2L1 IDO1 FRZB CEACAM1 HBD GLO1 CHKB SLCO4A1 ALDH3A1 ITGAE SRC XCL1
DCK TMEM126B TNFSF10 CD48 COG7 LTF LGALS2 MAT2B PHACTR2 TARP LCN2 CKS2 CD2 GPX1 CEMIP TSPAN6 RCN2 SKIC8 TPSAB1 GGH BCL11A MSMB PERP CNN3 COMMD8
CCNA2 SNRPG ENPP2 RBX1 APOBEC3G SLC27A2 ADAMDEC1 PCK1 TPM4 MMP9 CXCL10 GMPR RSL24D1 FABP6 GALNT1 SCD SST MPC2 CCDC85B H1-10 TCEAL9 FOLR1 RHOB GZMB C11orf58
C1QBP SLC6A8 GSTO1 CXCL9 CEACAM6 MRPL12 QRSL1 BMP4 FST H2AC8 PRG2 LSM2 PDCD10 TPD52L1 CACNA1A IFITM1 DEFA4 FIS1 GALNT3 MICAL2 SIRT3 HDDC2 SUMO1 GZMA ZDHHC4
DNPH1 PPP3CB H2AC25 DYNLT1 NDUFAB1 NDUFB6 CITED2 GNG10 SDHAF3 ACTN1 FAM162A PRSS8 DCXR GTF2H5 MSMO1 IFNG RANBP1 HINT1 FOXA2 PSMA6 CRYM GSTA1 P2RY14 COX7A2L CHMP5
RRS1 PSMA2 HNMT SLC37A4 MAPK1 GCLC PIGR AMDHD2 ADH5 DEAF1 RNASE6 TMEM50B RNF43 RPL26L1 JCHAIN BPI TMEM14A CXCL13 NEDD9 EREG DUSP2 NUP37 MRPS18A ORC4 GLUL
PEX2 CETN2 SLC5A6 MRPL13 CSRP3 SEC23A EEF1E1 EHF TIMP3 CEACAM8 COMP CCNB2 SNRPD2 PYCARD HSD11B2 CCT4 LXN KLHDC3 THAP12 CXCR3 NXT1 SLC44A4 IL18 PSMA1 PAGE4
MRPS12 LITAF RBM3 TPRKB IFITM3 ECI2 PPID BTBD2 UGP2 POLB MACROH2A2 PRDX4 VBP1 ASF1A CORO1C RARRES2 CALD1 NBL1 COX7A2 POP4 AK1 ID1 CDKN3 TMEM38B ODC1
CRYL1 CLEC10A NDUFB5 PRTN3 ACOT13 DNASE1L3 SNAI2 COMMD10 ATP5PB EMX2 MRPL35 ATG5 CEL SMC6 HOXB13 PPP3CA TRAPPC2L MINPP1 SPINK4 LOXL1 GADD45G ATF1 ARMC1 RNASE1 AP1AR
LYRM4 TNNT1 HDHD3 GTPBP8 PCYT2 TSNAX IL7 PTPN22 NSL1 SNX3 ALDH3A2 PSMA4 PTMS RPS4Y1 CCR5 CLCA1 COXFA4 CD8A MOSPD1 SAR1B CCR2 GNLY DNAJB9 HDAC2

Decreased expression (249):
SSBP2, SORL1, XPO7, CDCA4, TNFRSF10B, PBX3, SCGB2A2, HSPA1A, MTUS1, INSR, RET, MGLL, G0S2, AHNAK2, TUBB2B, OXTR, KCNJ16, SRPX, NLGN4X, PCDH9, COL14A1, ADGRL2, MT1X, PROM1, MKNK2,
AHNAK, SYNM, SCG5, STC1, ATP1A1, PAN2, HOMER1, GOLGA8A, PXDN, BHLHE41, VCL, NID1, VAMP1, ARHGEF40, PFKFB3, MEG3, ACSL1, MAFB, MX1, CX3CR1, THSD7A, NPY1R, CALCA, MATN2, LRP4,
FLRT3, TCIM, NID2, NOTCH2NLA, MGP, GOLGA8H, GALNT7, DHRS2, TWIST1, SYBU, BST2, ADGRG2, CDKN1A, CD93, HOXC6, ELF1, RUFY2, ARHGDIB, HNRNPA1, PTDSS1, TMEM255A, MFAP3L, ADCY9, SOBP, GAREM1,
ENTPD4, GLDC, NBPF10, SNX1, LAMA2, TNKS, DDX11, IRS1, AFF1, EGR2, F13A1, ELOVL2, PELI1, CDK5RAP3, TENM1, TRPS1, GBP2, GPC4, LAMB1, SLC20A1, DEFB1, DYNC1H1, KCNJ15, KIF13B, ALOX5,
NAP1L2, TFAP2C, DST, FBP1, MT2A, KANK2, SGCE, POU2AF1, NEAT1, RTN1, PLCE1, MT1H, FOXO1, NRCAM, FXYD5, MAGEA3, XIC, DMXL2, BEX1, ANK2, PNMA8A, PUF60, BAG3, MPDZ, MELK,
C5AR1, GABRE, NINJ1, ANO1, ZMAT3, KRT7, CHD1, UCP2, TFPI, NFIB, PIK3C2B, LMO3, MSN, PLAG1, MT1HL1, MBD1, RGS5, CD163, BMP2, HCLS1, ZNF83, IGF2BP2, SLIT2, ZFC3H1, ACKR3,
LIPG, SFRP1, LMO2, BRD2, CLIP2, CXCL5, SLC46A3, TNFAIP3, SLC43A3, RSRP1, MAT2A, CACNA1D, SPRY4, PRRG1, PCGF2, ARHGAP29, PEG10, SLC75A1, VCAN, DOCK9, TFPI2, CPEB1, CYRIA, PLAT, CTSA,
COL1A1, GAS7, MTF2, HGF, PDGFD, FGF1, AKAP12, MYH10, NRIP3, MPPED2, MYH11, TNIP1, CNOT4, WWC3, MAOA, RHBDF1, DNAJB2, SCUBE2, BCL6, ATP1A2, HBEGF, CDIPT, USP7, FHL2, LARP1,
CRISPLD2, TREM1, DDR2, MMP19, NRN1, FCGR2A, SAMD4A, MBD2, BCL3, HIP1R, FAM222B, MXRA5, CXCL8, PTBP2, UST, NBEA, FOXJ3, PDGFRL, DDX42, SASH1, HDAC1, TRIM8, ZNF185, ETV5, CLEC11A,
RBPMS, LAT2, FRY, ASAP1, SCRIB, PLXNC1, SLC24A3, UBR4, FMO1, SIDT2, IGF1R, LRRFIP1, COL9A3, LCP1, SHCBP1, RBM5, PDZRN4, ACADVL, NOLC1, SETD2, IST1, ERAP1, VWF, OGA
